Neuron-enriched Genes In Mouse Cortex PMID25186741
Mus musculus, Enrichr library HDSigDB Mouse 2021

Study: PMID:25186741
Set type: gene signatures collected for Huntington's disease research
Resource: https://www.hdinhd.org/

Genes (34):
Bcl11a Bhlhe22 Cacna2d2 Celf4 Celf6 Clstn2 Dlx1 Dlx2 Dpysl5 Ebf3 Ecel1 Elapor1 Gdf5 Grm2 Islr2 Lhx5 Mab21l1 Mrap2 Nhlh2 Npas4 Nppc Npy Nxph4 Reln Robo2
Slc17a6 Slc32a1 Snhg11 Sst Stmn2 Syndig1l Tbr1 Tmem130 Vgf
